Organism: Homo sapiens
Source: Enrichr library Drug Perturbations from GEO
Set type: genes differentially expressed after treatment with a drug or compound
Resource: http://www.ncbi.nlm.nih.gov/geo/

Up-regulated or higher (347):
EIF3C NPY5R RRM2 ANXA1 MBD4 SARAF ASNS BLCAP AHCY KRT18 XBP1 ZNF280A VWA5A COCH CTH ARG2 ANXA6 DKK2 DAPK1 MTCH1 ALDH2 PDE1A PRDX1 LITAF PSMC4
BEX3 SEPHS2 GDI2 PNMA2 PIK3C3 TIMP4 ARPC5 EXO1 PDIA3 BNIP3L TENT5A UCHL1 ITM2B SPARC NUDT21 DYNC1H1 SDCBP TSPAN13 GLA IGFBP2 BTG1 TMED2 PNP CALCOCO2 CLIC1
EIF4EBP1 RRM1 NR0B1 PRNP ANXA5 SSR2 NDUFB1 ARHGAP29 CSNK2B PTPN13 GABARAP RAD51AP1 PLCXD1 PALS1 ARMCX2 PGD GFPT1 IFT25 RPA2 SLC7A11 SERINC1 RTN4 CSRP2 CLIC4 RND3
TCIM CCNG1 PSMC3 YARS1 PSPH GADD45A ACTA2 RPS5 ITM2A SKP1 PEA15 NIBAN1 MAFB SLC7A5 FAM53C MSH2 MGST3 MTHFD1 LBH OAT ATP6V0E1 MYL6B IFI16 PSMG1 POLR2G
HSPA5 TMEM106C PPP3CA PCK2 CNP SMAGP ARHGDIB UAP1 PPIB PRKCB VIM CD63 PCLAF SEC11A TIMP3 LSM1 SELENOW ITGB2 MTHFD2 SH3GLB1 AARS1 SDC4 FEN1 PGM1 HEXB
FKBP3 IDH1 CDK2AP1 HERPUD1 ATP6V1B2 PGRMC1 NMI MSN MMP1 CDK7 SERPINB7 NARS1 TARS1 APOBEC3B COX8A DRG1 KRT8 UFC1 PSME2 RCN1 HSD17B12 USP11 OAZ1 RAP1B AKR1C2
PHLDA2 LOXL1 TRIB1 FADS1 UQCRC1 CEMIP2 EIF2S2 DSTN ARHGEF6 RAB5IF TIMP1 DAD1 SIGLEC15 CARS1 DTL UPF3B FADS3 RHOA DDIT3 IFITM3 ZNF106 ERP29 ATF4 MKNK2 GPI
FKBP9 ARMCX6 RSL24D1 CD99 TAGLN2 QARS SNAP23 BCAS2 CENPU SLC3A2 ERH PRDX6 FTL DONSON AP2S1 CYTL1 GOT1 UGP2 IFITM2 ECM1 GNG11 ISG15 ANXA2 DNAJC12 RNASEH2A
PSAT1 S100P COX6A1 PLVAP GABARAPL2 RAB9A ATP6V1F HSPB1 ARID5B DDOST NQO1 GLRX RPA1 GLYR1 CDC6 NBPF14 FANCI RFC2 RIT1 SNX7 HAX1 SERPINE2 PHGDH ACTN1 AKR1C1
DYNC1I2 DDAH1 SLC26A2 JAK1 NPC2 NCAPG2 HCLS1 GDF15 UFD1 DDIT4 FNBP1 TALDO1 PSMD2 WARS1 DBI NKX2-2 ARF4 SLC38A1 TGFBI ARPC2 PKIG GJA1 ATF5 CXCL8 NFE2L2
SLC20A1 YPEL5 KDM3A HBEGF PSMA5 MLLT11 MYOF TMSB4X B2M RBBP8 SLBP TNFAIP6 DPYSL2 IL1A CES1 SLC39A14 TCEAL9 IER3 LIMA1 CDK1 ALDOA SORD GLRX2 DUSP11 STEAP1
BDH2 IDH2 CTSL RAB13 LRRC59 CXCR4 ATP6V1D LSM3 EIF2B2 LY96 GHITM FOS TXNIP SLC38A2 UPP1 AKR1B1 FTH1P5 GSTP1 MEST CALM2 SARS1 RAB6C ATP6V1G1 GPX4 EMP3
MAP1LC3B COL4A2 SHMT2 GGCT COL4A1 CSRP1 MSX1 CDKN1A ARMCX3 KRTAP4-7 RTN3 SRP14 TCEA1 CDK4 TFPI2 TUBB6 DDR2 HK1 LAPTM4A BZW2 ILK VPS35 PAM MAP1B ATP6V0D1
PMAIP1 KHDC4 TMEM41B TRIB3 P4HB GRP TAF9 TUBA1A TM9SF2 CEBPB ATAD2 LRRC17 PHTF1 UBE2A CHST6 NT5DC2 CDC45 GLO1 CBS DLK1 GARS1 NUCB2

Down-regulated or lower (253):
ABCE1, ACTG1, ADRM1, ADSL, AGPAT5, AMD1, ANP32B, APEX1, APIP, ARHGAP19, ARL5A, ASPM, ATP5F1C, ATP5F1E, ATP5ME, AURKA, BANF1, BASP1, BOLA2, BTBD1, BTF3, BUB1B, C19orf53, C1QBP, CCDC86,
CCNB1, CCT4, CCT5, CCT6A, CDC20, CDCA8, CDKN3, CDV3, CENPA, CENPE, CERS2, CHORDC1, CKS2, CNOT7, COX6B1, COX7B, COX7C, CRYZ, CS, CTCF, CYCS, DARS1, DAZAP1, DDX10, DDX18,
DDX39A, DDX39B, DDX47, DHCR24, DHX15, DKC1, DLGAP5, DNAJC24, DNTTIP2, DYNLL1, EBNA1BP2, ECT2, EEF2, EIF3B, EIF3E, EIF4A2, EIF4G1, EIF5, ENTREP3, FAM171A1, FDX1, GNL3, GNPAT, GTF3A, GTF3C2,
H2BC12, H4C3, HMGB3, HMGN3, HMMR, HNRNPA0, HNRNPA1, HNRNPA2B1, HNRNPAB, HNRNPC, HNRNPDL, HNRNPM, HNRNPR, HSPA1A, HSPA4, HSPA8, HSPD1, HSPE1, HYPK, ID2, IMP4, IPO4, IPO7, IRS2, KIF20A,
KPNA2, KTN1, LBR, LMNB1, MAIP1, MAPK6, MAT2A, MCM6, MKI67, MORF4L1, MRPL23, MRPL3, MRPL39, MRPL48, MRPL58, MRPL9, MRPS2, MTIF2, MYC, MYL12B, NAA15, NAT10, NCKAP1, NDUFAB1, NDUFB4,
NDUFB6, NDUFS2, NDUFS5, NDUFV2, NHP2, NME2, NOL11, NOL7, NOP53, NOP56, NPM1, NR2F2, NUCLEOLIN, NUDT11, NUP153, NUP37, ODC1, PA2G4, PABPC1, PABPC3, PABPC4, PAK1IP1, PBK, PES1, PFAS,
PHB2, PITPNB, PLK1, PNRC2, POLR2H, POLR2I, PPP1R14B, PRC1, PRR11, PSMC1, PSMC6, PSMD1, PSMD14, PSMD7, PTBP1, PTMA, PTTG1, PUF60, PUS7, PWP1, RABGGTB, RACGAP1, RAD23A, RAN, RARS1,
RBMX, RCC1, RPF1, RPL10A, RPL12, RPL13, RPL13A, RPL22, RPL23A, RPL24, RPL27A, RPL3, RPL30, RPL36, RPL7A, RPS10, RPS13, RPS16, RPS26, RPS27A, RPS29, RPS9, RRS1, SEH1L, SERBP1,
SET, SFPQ, SHLD2, SLC25A6, SLIRP, SNRPD1, SNRPE, SON, SOX11, SRM, SRPRA, SRSF2, SRSF3, SRSF4, SRSF6, SSB, SYNCRIP, TACC3, TAF10, TAF1D, TCERG1, TENT4A, THAP12, TIMM10, TIMM13,
TMEM147, TMEM258, TMEM33, TMSB10, TOMM7, TOMM70, TOP1, TOP2A, TPX2, TRA2B, TRMT112, TRMT5, TSLIG3A, TUBB4B, TXNDC5, UBE2C, UBE2E3, UBE2S, UCK2, UQCRFS1, VBP1, VPS28, WDR12, WDR3, WDR77,
YWHAE, ZC3H15, ZMPSTE24

Gene list: cytarabine, 2xEC50, 1 d 6253 human GSE6930 sample 3422
Study: GSE6930
